CRCGN014_HEPG2_3H:C22
Homo sapiens, Harmonizome dataset Carcinogenome Chemical Perturbation Carcinogenicity Signatures

lithocholic-acid 39.8 um perturbation at 3 h in HEPG2 (Carcinogenome)

Set type: small molecule perturbation
Association: gene-small molecule perturbation associations by differential expression of gene following small molecule perturbation
Measurement: gene expression by L1000 assay

Increased expression (55):
- DDIT4 (DNA damage inducible transcript 4)
- CLPX (caseinolytic mitochondrial matrix peptidase chaperone subunit X)
- STK10 (serine/threonine kinase 10)
- CEBPD (CCAAT enhancer binding protein delta)
- HERC6 (HECT and RLD domain containing E3 ubiquitin protein ligase family member 6)
- LPAR2 (lysophosphatidic acid receptor 2)
- NUDT9 (nudix hydrolase 9)
- LCN2 (lipocalin 2)
- HEBP1 (heme binding protein 1)
- CYCS (cytochrome c, somatic)
- MTHFD2 (methylenetetrahydrofolate dehydrogenase (NADP+ dependent) 2, methenyltetrahydrofolate cyclohydrolase)
- PMM2 (phosphomannomutase 2)
- SNX7 (sorting nexin 7)
- SLC35A3 (solute carrier family 35 member A3)
- UBE2L6 (ubiquitin conjugating enzyme E2 L6)
- RELB (RELB proto-oncogene, NF-kB subunit)
- NPDC1 (neural proliferation, differentiation and control 1)
- CTSD (cathepsin D)
- MEST (mesoderm specific transcript)
- MYC (MYC proto-oncogene, bHLH transcription factor)
- CSK (C-terminal Src kinase)
- UFM1 (ubiquitin fold modifier 1)
- INPP1 (inositol polyphosphate-1-phosphatase)
- CCDC85B (coiled-coil domain containing 85B)
- TBPL1 (TATA-box binding protein like 1)
- GADD45A (growth arrest and DNA damage inducible alpha)
- RNF44 (ring finger protein 44)
- PPP1R13B (protein phosphatase 1 regulatory subunit 13B)
- CHMP6 (charged multivesicular body protein 6)
- IER3 (immediate early response 3)
- DIPK1A (divergent protein kinase domain 1A)
- SMIM40 (small integral membrane protein 40)
- DUSP11 (dual specificity phosphatase 11)
- MOSPD1 (motile sperm domain containing 1)
- MAP7 (microtubule associated protein 7)
- FUT1 (fucosyltransferase 1 (H blood group))
- CCNA1 (cyclin A1)
- DUSP8 (dual specificity phosphatase 8)
- SORBS3 (sorbin and SH3 domain containing 3)
- NOTCH1 (notch receptor 1)
- GARRE1 (granule associated Rac and RHOG effector 1)
- DOC2A (double C2 domain alpha)
- RTN2 (reticulon 2)
- GHR (growth hormone receptor)
- TESK1 (testis associated actin remodelling kinase 1)
- SPATS2 (spermatogenesis associated serine rich 2)
- CAMTA2 (calmodulin binding transcription activator 2)
- MPHOSPH6 (M-phase phosphoprotein 6)
- SHB (SH2 domain containing adaptor protein B)
- RPP38 (ribonuclease P/MRP subunit p38)
- CHN1 (chimerin 1)
- TENT4A (terminal nucleotidyltransferase 4A)
- CDK7 (cyclin dependent kinase 7)
- C2CD2 (C2 calcium dependent domain containing 2)
- SERPINB2 (serpin family B member 2)

Decreased expression (39):
- ZNF586 (zinc finger protein 586)
- CNDP2 (carnosine dipeptidase 2)
- ACAA1 (acetyl-CoA acyltransferase 1)
- ST6GALNAC2 (ST6 N-acetylgalactosaminide alpha-2,6-sialyltransferase 2)
- PECR (peroxisomal trans-2-enoyl-CoA reductase)
- RPS4Y1 (ribosomal protein S4 Y-linked 1)
- PRPF4 (pre-mRNA splicing tri-snRNP complex factor PRPF4)
- DHRS7 (dehydrogenase/reductase 7)
- CDC25B (cell division cycle 25B)
- LDHD (lactate dehydrogenase D)
- LSM5 (LSM5 homolog, U6 small nuclear RNA and mRNA degradation associated)
- FASTKD5 (FASTK mitochondrial RNA regulator 5)
- ANKRD10 (ankyrin repeat domain 10)
- NISCH (nischarin)
- TLR4 (toll like receptor 4)
- CDK6 (cyclin dependent kinase 6)
- CCNB2 (cyclin B2)
- NNT (nicotinamide nucleotide transhydrogenase)
- CARMIL1 (capping protein regulator and myosin 1 linker 1)
- ATP6V0E2 (ATPase H+ transporting V0 subunit e2)
- ERBB2 (erb-b2 receptor tyrosine kinase 2)
- TLCD3A (TLC domain containing 3A)
- GNAS (GNAS complex locus)
- RSU1 (Ras suppressor protein 1)
- YTHDF1 (YTH N6-methyladenosine RNA binding protein F1)
- ABCB6 (ATP binding cassette subfamily B member 6 (LAN blood group))
- NACC2 (NACC family member 2)
- PRPF31 (pre-mRNA processing factor 31)
- SLC35F2 (solute carrier family 35 member F2)
- U2SURP (U2 snRNP associated SURP domain containing)
- SKIC2 (SKI2 subunit of superkiller complex)
- PSRC1 (proline and serine rich coiled-coil 1)
- FOS (Fos proto-oncogene, AP-1 transcription factor subunit)
- KIF14 (kinesin family member 14)
- PARP1 (poly(ADP-ribose) polymerase 1)
- NUP62 (nucleoporin 62)
- MTERF3 (mitochondrial transcription termination factor 3)
- MAPK13 (mitogen-activated protein kinase 13)
- PCCB (propionyl-CoA carboxylase subunit beta)
